SPRYD4
Homo sapiens, Harmonizome dataset CM4AI KOLF21J CRISPRi Gene Perturbation Atlas

SPRY domain containing 4.  (NCBI Entrez Gene Database, 283377)

Set type: gene perturbation
Association: gene-gene perturbation associations by differential expression of gene A following perturbation of gene B
Measurement: gene expression by RNA-seq

Increased expression (252):
COL7A1, FOLR3, ASB12, OLFM4, TNFSF18, MYOM3, GIMAP2, TRIM77, ARHGEF15, UNC45B, ANKRD34A, LYVE1, SLC15A5, TMEM100, RNF17, CFAP74, SLC26A9, SLC46A3, CD19, HCRTR1, ZFP57, TNNI2, NOD2, CDKN2B, HAS1,
ADAMTSL5, AVP, SLC39A12, PTGS1, MYO1G, CLEC14A, HLA-DPA1, SPACA3, CHRNA10, CLCF1, EMCN, CRYGB, UBE2I, LRRC63, PCDH8, ZNF558, ZNF556, LCN12, KCNE5, KCNE1, MROH6, SOWAHB, S100A3, LRRC61, ERAP2,
TBC1D3I, FYB1, H1-6, TAS2R60, RHCG, FMO2, TMPRSS6, SMPX, ACSL5, GATA3, GATA6, TMEM271, GPRASP3, CFAP119, FAM237A, LINC02268, AGA-DT, LOC124906010, INSYN1, SERTM2, EZHIP, CLEC20A, GARIN6, NFILZ, PRDM6,
LTF, PRR20G, CALCA, DSG1, ARL5C, PTPRC, ZNF436, SPDYE6, SCARA5, SLC22A10, P2RY2, LRIT3, GOLGA7B, PDE1B, LRRC73, GPR132, STARD6, MTMR11, SBSN, CELA2A, FAM186A, BARHL1, SLC9A2, SLC45A2, TAS2R7,
MT1M, CSTA, CTAGE9, CAMK2A, SLC6A17, SULT2A1, TRIM55, C22orf42, COX7B2, DYDC1, KCNA6, RANBP3L, FUT5, FUT6, OR2V1, FADS6, AOC3, PRR15L, PKLR, FNDC1, ABCA13, VWA3A, CER1, PGR, RGS4,
RBBP8NL, RIPK3, MEIS1, HPGDS, TM4SF19, VMO1, PRTN3, CTSE, OTOP2, LACRT, ZFP92, NT5C1B, ZNF843, KLK6, CFAP47, FCRLB, AGAP2, CHST5, WFDC11, LCP1, KRTAP9-3, SERPINC1, MMP12, GCM1, CIB3,
IL10RA, PPP1R3C, TMEM86A, SULT1C4, LANCL3, GGN, CD226, OR6B1, GPBAR1, APOL5, AMIGO3, LPA, IRX5, NPAS4, POPDC2, ABRAXAS2, FAM186B, ADAMTSL4, ADAMTS15, BMP2, PANK2, OR2AT4, RBM8A, ZNF862, FBXL12,
IFIT1, ERICH5, APOM, NALF2, NSA2, SLC30A10, CLDN11, RBM48, PDE3B, VCPKMT, ZFAND4, ZC3H14, ABCB1, EXOSC1, ZNF324, COL20A1, CIITA, NXPH4, RWDD4, SIX5, MAP2K6, MBTD1, KCNMB3, H1-2, FZD9,
PLK3, VAMP5, CALY, EPHX4, KLHDC1, TOR1A, FGF18, GDPD5, TMOD1, XRCC4, TLE5, MAD2L1, ZNF684, MALL, RASGRP4, GALNTL6, BBS5, TEKTIP1, SEC14L1, GIPC1, GSTP1, ERCC6L2, WDR83OS, FDX1, ACTR8,
MRPL9, CCDC127, AKIRIN1, SOCS2, CDK10, PYM1, BTF3, OXA1L, AFAP1L2, EXOSC3, HMGN1, ADGRE5, MRPS24, ZKSCAN3, TFDP1, CSGALNACT2, TMSB15A, KEAP1, ABHD3, CCDC6, SDHB, CEP162, C10orf95, PAGR1, RPS14,
ZIC3, C4orf51

Decreased expression (133):
LINC02798, OR2AG2, MTTP, GPR20, SERF1B, KCNIP2, EVL, OR6A2, CHD9NB, NFE2, WNK4, C17orf100, SYTL3, TRPM1, TRPM8, ECM1, VSTM2A, ADTRP, BTK, NIBAN3, EFNB1, EXOC3L2, LECT2, PRRT4, NHLRC1,
OVOL3, CCDC13, CCDC15, COX7A1, MAP3K6, UPK3B, FGF23, GPR162, RXFP1, KRT8, LAMB3, CXCR5, GABRR2, TMEM61, HPCA, FBXO15, FBXO43, SFRP5, VWF, GPR68, RAD9B, SEZ6L, ENTPD2, KLF4, RHBDL2,
RBM47, ADAMTS1, PCDH17, DPPA2, PDE6B, ANK2, COL4A6, EFHD2, KCNK10, CNKSR2, CEP43, FOXL2NB, TICAM2, AHSP, LYPD1, VEPH1, CPSF1, CYP11A1, COPS7B, IPPK, SMYD3, C19orf85, SMPDL3A, PYY, LEF1,
TNN, ADCY5, HIBCH, SYNDIG1L, ZNF7, ZNF527, ADAMTS10, NR2C2, UQCC3, RCAN1, NRARP, RAB11FIP4, NGB, PIERCE2, IFI27, NRG4, ATP12A, UNC5CL, MARCHF10, ZNF844, LAYN, C11orf24, SH2B3, MITD1, CAB39L,
PRSS27, KCNA3, SLIT1, ABI3BP, PPP4R3B, COLQ, RAD51B, PLCB1, STAT5B, BCAN, CREB1, HEATR5B, FBXW8, TRAPPC8, ASAH2B, TBL1XR1, PRH1, MRPS25, ZC3HAV1, RBBP4, WASF3, NUP93, RNF152, OTUD3, PLAGL1,
HAVCR2, GNG4, ZFYVE16, ALPL, RMDN2, SARM1, PHC2, CS
